CDC
Homo sapiens, Enrichr library LINCS L1000 Chem Pert Consensus Sigs

Set type: genes differentially expressed after treatment with a drug or compound
Resource: https://maayanlab.cloud/sigcom-lincs/#/Download

Up-regulated or higher (247):
CCNG1, UPK1A, CAMK2N1, KRT23, REXO2, PERP, SLC33A1, AHSP, KRT5, COL4A5, MBOAT7, CFH, PDE4B, SLC4A1, SORBS2, FXYD3, AOX1, MRC2, HLA-DQA1, ABL1, PPP1R3C, DPYSL3, REEP5, NUPR1, ADCY7,
SYNE2, TFPI, LXN, PLEKHA5, AK1, PIGB, MPO, FAM13B, TLE4, ERMP1, DENND1B, MICALL1, EHF, GZMB, LAPTM4A, ELANE, DIPK1A, SLPI, TPM2, KRT14, HDDC2, ECM1, AKR1B1, ITGAE, GSTA1,
AKR1C1, GOLGA8H, EIF5A, SLAMF7, PFKM, PPP2R5E, DLD, TM9SF3, OSBPL10, BASP1, FBXO21, DSE, GSTP1, MAP7, VLDLR, PROM1, GPX2, NT5DC2, MATK, S100P, LEPROT, RAB29, FGF13, IGF2BP3, SLC20A1,
DES, ATP10D, DYNLT1, CHMP4A, IRAK1, TRAM1, TNFRSF10B, MGLL, HOXA10, TWF1, ERLIN1, XYLT1, SLCO4A1, PRG2, PRF1, SERPINE2, IL7R, PDIA3, C1R, SPOCK1, PHYH, LPCAT4, CTSW, SLC2A5, C1RL,
C2CD2, SMURF2, MT1M, BCL2L2, PON2, VDAC1, TYMS, FTH1, APOL1, GABRP, ELF5, VCAM1, MAP3K5, IKZF1, TGIF1, RND3, HSPA1A, DYNLT3, HACD3, AMIGO2, FZD2, IL32, SFRP1, BLNK, CSGALNACT1,
PPIB, ANXA3, TSPAN13, KRT17, CASP8, ABCC5, TACSTD2, S100A6, STK17A, CDK14, SERPINB5, DEFA4, JCHAIN, MCL1, TPD52L1, CRISP3, BBX, TGM2, ABCA2, IDO1, GALNT3, FLT3, HMGCS2, PDIA6, DKK1,
FADS3, HSD17B2, SPCS3, NDRG2, GNPTAB, CPS1, SMARCA2, NNMT, FCN3, GZMK, LCN2, RTN2, PXMP2, TM2D1, MXRA7, ENTPD4, HBD, HBB, UGCG, CXCL12, SH3YL1, PSCA, KRT18, KRAS, CD58,
DLK1, LY75, PTS, ADGRG6, PPOX, EDN3, SEMA3C, GOLGA8A, PIK3R1, GNLY, ID1, VTCN1, OLFM4, SDC1, TNNI2, RNASET2, IL18, NKG7, SIK1, SLC38A1, COPS7A, KLRB1, MOCOS, SLC15A2, DUSP3,
SH3BGRL, GYG1, CST7, RCN2, PPP3CA, LSM5, TCF4, CCL5, KRT13, PLAC8, AKR1C2, SUPV3L1, PRSS21, PLPP2, DRAM1, HSPA8, SLC39A8, MTCL1, TRIM22, KLRK1, COLEC11, KRT7, PTP4A1, PHACTR2, KRT19,
PLAAT4, OPN3, GTPBP8, FHL2, GZMA, MSMB, GSTK1, LEPR, NT5E, TBC1D9, MME, LIMCH1, CYB5R2, TUBB6, AKR1C3, CES2, NBPF10, PCLAF, ERLIN2, TARP, GPR171, LYZ

Down-regulated or lower (244):
USP7, LAMP3, RALY, LPL, CACNA1A, LGALS2, CD99, ATP1A1, TUBB2B, SMCO4, KLF4, RCBTB2, GLUL, CD93, CPD, DMD, REG1B, SERPINF1, AAMDC, EIF4A3, FBXO11, COLEC12, CLNS1A, TSHR, SPINK1,
C5AR1, LEF1, PARM1, SPINK5, BCL2A1, CBX1, CPVL, SLC2A3, RNASE6, IFIT1, MCTP1, TPSB2, EMP2, RRP12, PWP1, AP1S2, ANGPT2, PSMD2, TSC22D3, LRRC15, CD14, ATP6V1D, HLA-DQB1, SPRR2B, TYRP1,
ADGRG2, SEMA3B, TFF3, BOP1, S100A10, ARHGAP26, STXBP6, EGR3, JAM3, SQLE, SLC6A6, ITPK1, PTGS2, DIAPH1, ODC1, ACOT7, GNAI1, LGR5, PLVAP, ZFAND5, KDM5D, MEFV, TKTL1, UBR7, SPARCL1,
COL1A2, TSPAN7, ALPK3, MERTK, CHRNA3, FXYD2, SERPINB2, CRISPLD2, PROX1, ADORA2B, MAFB, HAL, LRP4, DHCR24, HMGCS1, CD1B, HMG20B, CD36, SCD5, TYMP, GPC3, ASPN, CD1A, NOTCH3, ELOVL2,
PMEL, GRWD1, NR4A2, HIP1, LYPD1, HPCAL1, TMEM131L, EGR2, EGR4, PLP1, RSF1, MYCN, PAK1, CD9, PELI2, ELOC, CLTB, EIF1AY, EPHB2, ZBTB10, ADGRL3, ST18, TCTN2, ISG15, MRPL23,
FHL5, KRT2, RAMP1, ACLY, CD1E, INSM1, L1TD1, CNBP, CD1D, CXCL3, CLCA1, SPAG9, ELOVL4, SPRR1B, DAPK1, GPR35, TIMP3, CSNK1A1, CDCA4, BTNL8, DDX39A, FAR2, AHNAK2, PSMC4, ACTA2,
MGP, GEM, RPA3, SYBU, DUSP2, FLG, SNRPB, ADGRF5, PHACTR1, CXCL14, TUBB2A, RPS4Y1, KCTD12, APOLD1, SCG2, MARCKSL1, CR2, SIRT3, USP18, SNX11, RPS6KA3, FASN, BEX3, MAP2K6, GNA13,
COG2, PRPF8, NAT10, REG3A, TLR4, LPXN, SCGB2A2, SFTPB, AREG, MICAL2, IL1RN, RNASE1, VIL1, TCTA, HILPDA, ACOX2, SPRY1, PCSK2, KRT1, EDNRB, TPSAB1, CYB5A, CRIP1, CYP26B1, ITM2A,
NID1, S100B, ICAM2, DACH1, POSTN, SFTPA2, GADD45G, PITPNC1, JARID2, BHLHE41, LIF, ATF3, NFKB2, AOC1, TBC1D31, RRP8, TNC, ITGB3, STX11, CYP1A1, ACP6, ALDH1A2, HEY1, F13A1, PELI1,
ASCL1, GPR88, OPHN1, BCL11B, GNG4, EMP1, MEA1, LMO3, MCUR1, BEX1, RAB38, FAM117A, SELENOP, BCL6, GPC4, PLXDC1, FABP5, TREM1, PDZK1
